Organism: Homo sapiens
Source: Harmonizome dataset LINCS L1000 CMAP Chemical Perturbation Consensus Signatures
Set type: small molecule perturbation
Association: gene-small molecule associations by differential expression of gene following small molecule perturbation
Measurement: gene expression by L1000 assay

Increased expression (247):
CRYAB GPX3 CTSB DRC11 HLA-B HTATIP2 ALX1 FYN MDFIC UBE2L6 PYGL ENOSF1 NIPSNAP1 RTCA FAM107A STXBP1 HDAC4 PRCP ST14 DCTN2 ALOX15 SMPD1 NYNRIN GRAP2 SLC9D1
ENTREP3 NELFE ERCC5 PSMB9 HADHA HEY2 TCEA2 MFAP2 PCDHGA3 PLCG1 HLA-C AK1 FGD1 PSMB8 CIDEC BEX4 PRAF2 EFNB3 CS GRHPR ZNF106 BEX3 MAP2K6 GDF5 MYO10
PEX19 TRAF3 ARPC1A SLC22A17 RSU1 UCHL1 FAM124B CRNN CLTA KAZALD1 PCDHB6 ASAP3 GPD1 EGFR S100A3 KIF2A LRP4 ATP2B4 APLNR ECH1 TGM2 GPRC5C CASS4 CTNNBIP1 NAGLU
CNPY2 SMPDL3B RRAS ZDHHC13 NMB PMP22 BCL7B KIF1B CBR1 HROB MYH6 DDR1 GCNT1 BIN1 CRTAP GALR2 MYOZ1 MRAS NELL2 VAMP5 OSBPL11 STAT6 EIF3F TYRO3 COLEC12
FBN1 ATP5IF1 ZNF516 PSME1 POLDIP2 ATP9B TALDO1 PXN TAPBPL TWSG1 CLDN3 HLA-F MIA ESPL1 FKBP10 PDIA4 GYG2 DTX3 ARSD PRRX2 CTNS PCDHB13 CD151 LEF1 BMERB1
TRPC2 TRAPPC10 KCNG2 KDELR3 TRAF3IP2 RAMP2 COQ3 CDK16 RASA3 IQCE RAP1GAP MYL9 SCAMP3 TEX261 DUSP14 SIT1 BCL11B SERPINB6 COL11A2 SEMA4F C1QL1 PRUNE1 TIMELESS LIPE LDHA
PCDHB3 CHPF2 UNC119B AGPAT1 ACP5 FEZ1 LTA4H FUT2 ECI2 PLCD1 HCP5 HLA-DMA PARP4 RSPH14 ULBP1 MMRN1 EMP1 MFNG NCSTN OTOF TMEM132A PCDHB11 UBL3 KRCC1 BAG1
GSN PEX5 AGT MFGE8 CAPRIN1 LIMK1 STX12 E2F5 DENND2B CSF1 USP24 CNN3 PACRG HLA-A ALDH1A2 SKIC2 WWTR1 SIDT2 FAM171A1 TP53I3 PHF11 RHOC PCDHGA9 SCN5A ST7
DXO CASR COASY HIP1 ATP2C1 CDA B2M NCAPH TIMP2 NKX2-5 CRLF1 DCTN3 PAMR1 PPA1 STK24 SNTA1 MYL7 PRSS22 SPX PHF10 ABHD6 ZMYND10 PBX2P1 FZD8 EFEMP1
DUSP13B ACE ACP2 DNASE1L1 BLVRA NLRP2 BACE2 PDIA5 CLSTN1 ARPC1B OBSCN MAVS PIR HOOK2 LRRC23 MALT1 PLD3 CD3G CAMK1 SIK2 FGF6 PALLD

Decreased expression (257):
FRMPD4, RYBP, PTPN1, RAB3GAP1, FLCN, SMG1, SCGB2A2, HTR1E, PID1, ARF6, FGF12, KPNA1, NUFIP1, BAHCC1, SLC44A1, DNAJB14, ZNF410, CNKSR2, SYCP1, STARD5, HTR2A, ATG10, EGR1, GUSBP3, C7,
BCAS1, MRM3, STXBP2, VEZT, YARS2, SCAI, TYW2, TTLL7, ADGRE2, FBXW7, ISG20L2, P2RX1, DCAF16, FFAR2, DCAF13, IL1A, PTRH2, CC2D2B, CDC42EP3, CACNA1D, LPAR4, SSPN, DLGAP2, ADGRB3, PIN4,
UBQLN4, TAS2R3, KHDRBS3, NDUFAF7, ITGA1, SLC4A8, VIP, POLR1B, PPCDC, SCGB1D2, TTBK2, ADSS2, GTF2H3, RBM41, LINC00474, HCRTR2, ZNF345, XRCC2, ATRNL1, NLRP3, AK4, CACNG3, DGKB, TAS2R16, GNA12,
UBE3A, KIF1A, IKZF2, MACO1, EPPIN, PROZ, FCHO1, FSCN3, LHPP, MYT1L, BSDC1, GLOD4, COA7, ADGRE3, ERI2, FOXO3, CYP4F2, PPEF1, HECW1, KCNAB1, GRM3, ENOX1, ASB8, LRRTM4, RFPL1S,
CHRM3, HOXD1, AOX1, LDB3, RGS4, VPREB1, HEPH, VNN1, SLC38A1, OR2B2, DNMT3L, PRR11, SLCO4A1, SSTR3, PPFIA2, LRRC37A3, TUBD1, NR1H4, CACNB2, MYRIP, CCND1, CENPBD2P, TTC1, SYN3, ZNF611,
FPR2, NFE2, AUNIP, SDAD1, PCLO, ADAM17, TLR5, ACE2, SPTLC3, LDB1, RPP40, ZBTB24, SPRY4, CRISP2, MOBP, LAMP5, GRIA3, SRSF6, RFWD3, TSPAN2, STXBP5L, FAIM2, SH2D3C, PEX5L, ZNF506,
SRPRB, DHRS2, SARS1, H2AZ1, IER2, ITGA8, CRCP, SLC18A1, RB1CC1, SRSF5, RIMS2, HTR4, HNRNPH1, DAPP1, ABCB1, TXNL1, ZSCAN9, GATA6, TMEM63A, H1-0, ZNF12, INTS7, AAK1, EIF1AX, QTGAL,
SERPINF2, SLITRK2, SIRPB1, ENC1, CLK4, CACNA2D3, ENTREP2, SNAP91, NBEA, GPR22, SLC25A17, SHC3, SBSPON, C10orf88, ZKSCAN7, ANO1, PTPRT, SFPQ, CLEC4E, TAF1B, RRM2, SCUBE3, ZNF263, ST6GALNAC5, HSD17B2,
RFPL3, CPNE1, ACADSB, EIF2S1, MTUS2, POPDC2, IFNA14, NUP214, ZNF160, MCM5, NME6, ALDH3B2, SEC14L5, PPP3R1, OR3A1, CRYZ, KCNK3, MAPT, B3GALT2, TAF13, IGF2BP1, JUP, KCNV1, PPFIBP1, SMURF2,
PLEKHA2, INHBC, SS18L1, AZIN1, THBS1, THSD4, CYP4A11, PRPS2, YTHDC1, MYF5, LAMTOR3, AKT3, RIC3, EXT1, COLEC11, RCAN2, CYP17A1, INSR, FAM13B, RAP1GAP2, S100A14, FAM114A2, CHTOP, PWAR5, UBIAD1,
COX11, DACT1, PTPN13, SUSD4, WRNIP1, AADAC, PUM2

Set: BRD-K86694287
